Topiroxostat
Homo sapiens, Enrichr library LINCS L1000 Chem Pert Consensus Sigs

Set type: genes differentially expressed after treatment with a drug or compound
Resource: https://maayanlab.cloud/sigcom-lincs/#/Download

Up-regulated or higher (240):
ACTB, ACTN1, ADAM28, ADD3, ADGRL2, ADM, AK4, ALCAM, ALDH2, ALDH5A1, AMD1, ANP32E, APLP2, ARAP2, ARG1, ASCL1, ASRGL1, ATP10D, ATP5PD, ATP8A1, BAZ1A, BBOX1, BCL11A, BCL2, BCL2A1,
BEX1, BHLHE41, BPI, BUB1, CCNA1, CCNA2, CDCA4, CDH3, CEACAM6, CEACAM8, CENPU, CEP55, CHI3L1, CKS2, CLCN3, CLDN10, COBL, COXFA4L2, CPA3, CPE, CRABP1, CRIP1, CRISP3, CRYAB, CSRP2,
CST6, CYBA, DCT, DEFA4, DHFR, DIO1, DLC1, DLGAP5, DNAJB6, DNMT3A, DOP1B, DPYSL3, DRC9, DSG1, EFNB2, ELANE, EML4, ENO2, EREG, ESRP1, ETV1, EYA2, F2R, FABP7, FCN1,
FOXC1, GABRP, GADD45B, GALNT12, GATA2, GATM, GCA, GJA1, GPM6B, GPSM2, GRAMD4, HAL, HBD, HLA-DOB, HLA-DQB1, HOPX, HP, HSD17B12, HSP90AA1, HSPA1A, HSPH1, ID4, IDE, IDH2, IGFBP5,
ISL1, ITGA4, ITGAE, KDM3A, KIF20A, KIF5C, KLK10, KLK11, KLK5, KLK7, KRT1, KRT2, LBH, LEF1, LGR5, LMNB1, LMO4, LRIG1, LTF, LY6D, LY75, LYZ, MAD2L1, MAN1A1, MAP4K4,
MAP7, MARCKSL1, MCUB, MELK, MGP, MMP12, MMP7, MMP8, MMP9, MPO, MS4A3, MSH2, MSX1, MUC1, MUC16, MYB, MYBL1, MYBPC1, MYCN, NDRG1, NES, NFATC3, NMB, NPDC1, NRCAM,
OAT, OLFM4, OPHN1, P2RX5, PACSIN3, PAPSS1, PARM1, PBX1, PCP4, PDAP1, PDE4B, PDE8B, PDZK1IP1, PFKFB3, PFKL, PKIA, PKP1, PLCB1, PLIN2, PLOD2, PODXL, POLG2, PPM1H, PPP1R13B, PRC1,
PROM1, PRR7, PTPRZ1, QDPR, RAB25, RARRES1, RHOB, RNASE3, ROPN1B, RPL36, RRS1, RUBCNL, S100A12, S100A8, S100A9, SCD5, SCYL2, SEL1L3, SELL, SERINC5, SERPINA3, SERPINB1, SERPINB3, SERPINB4, SERPINB5,
SERPINB7, SFRP1, SH3YL1, SLC15A2, SLC24A3, SLC39A4, SLC4A4, SLC5A6, SLC6A14, SNRPD2, SOX9, SPATS2L, SPEN, SPP1, ST14, ST3GAL6, STC1, STIMATE, TACSTD2, TARP, TCN1, TENT5C, TESC, TF, TFF3,
TJP2, TMEM158, TPBG, TPD52L1, TRIM9, TSPAN13, TSPAN5, TSPYL5, TXNL4B, TYRP1, UBE2G2, VRK1, WDR47, ZNF274, ZNF395

Down-regulated or lower (244):
ABCB6, ABCC3, ACOT9, ADAMTS5, ADGRE2, ADH1C, ADIRF, ADO, AKR1B10, AKR1C1, AKR1C2, AKR1C3, AKR7A3, AMDHD2, AMIGO2, AMOTL2, AMPH, ARF4, ARG2, ARHGAP29, ARNT2, ASPN, ASS1, AXL, BCAR3,
BMP2, C1QA, CAMSAP2, CAV1, CAV2, CCL11, CCL4, CCL8, CCN2, CCND2, CDKN2A, CEMIP, CGA, CHAC1, CHST15, CNIH4, COL11A1, COL16A1, COL4A5, COL4A6, COL5A2, COL7A1, COL9A1, COL9A2, COLEC12,
COMP, CRIM1, CTH, CTSZ, CXCL10, CXCL13, CXCL14, CYBRD1, CYCS, DAP, DAPK1, DCHS1, DCLK1, DCN, DEGS1, DHRS2, DNAJC12, DOCK4, DSE, EBI3, EHD2, EIF1AY, EPB41L3, EXT1, EZH1,
FAM114A1, FAM50A, FBLN1, FBN2, FBXL12, FBXO28, FEZ1, FGFR1, FLRT2, FLRT3, FRZB, FST, FTH1, FUT1, GIMAP6, GNAS, GOLGA8A, GOT1, GPC4, GPR137B, GPX2, GPX3, GSTM3, GSTT1, HNMT,
HOXB6, HOXC10, IARS2, IFI44L, IFIT1, IFIT2, IGFBP6, IGHMBP2, ISG15, ISG20, ITGAV, ITGBL1, ITM2A, JADE2, JAG1, KCNS3, KDM5D, KLHL9, KRT14, KRT18, L1CAM, LAMB3, LAMC1, LGR4, LIMCH1,
LPAR1, LPAR6, LPCAT1, LPIN2, LRRC15, MAGEA1, MAGEA12, MAGEA3, MAGEA6, ME1, MET, MFAP5, MICALL2, MME, MMP1, MMP10, MMP19, MTMR11, MX2, MXRA5, MYC, NAT1, NEDD9, NFE2L1, NNAT,
NPTX2, NSDHL, NVL, NXN, OAS1, OGN, OXTR, P3H2, PACSIN2, PAPSS2, PDGFC, PDGFD, PER3, PHTF2, PID1, PIEZO2, PIK3CD, PJA1, PLA2G2A, PLAC8, PLAT, PLD3, PLEKHM1, PMM2, PPARG,
PPFIA1, PPIB, PRDX4, PRSS23, PSMF1, PTGER4, RAB11FIP2, RAB20, RAB9A, RAC1, RARRES2, RCBTB2, RIN2, RPS4Y1, RRP12, SAR1B, SCML1, SEMA3B, SEMA3C, SEMA6A, SERPINA1, SERTAD3, SH3BP4, SIDT2, SIX1,
SLAMF7, SLC12A7, SLC38A1, SLC39A8, SLC7A11, SLIT2, SPRED2, SQOR, STAB1, STK10, SUPV3L1, SUSD4, SYNRG, TACC2, TAX1BP3, TBC1D9, TCTA, TESK1, TFPI2, THBS1, TIMM17A, TIMP3, TKTL1, TLR7, TM9SF3,
TMEM39A, TNIP1, TOB1, TOX3, TRIO, TSPAN4, TXNDC9, UGT2B15, UGT2B17, USP3, UXS1, VCAM1, VEGFA, WDR26, WDR45, WFDC1, WTAP, ZFPM2, ZNF586
